Organism: Homo sapiens
Source: Harmonizome dataset LINCS L1000 CMAP Signatures of Differentially Expressed Genes for Small Molecules
Set type: small molecule perturbation
Association: gene-small molecule associations by differential expression of gene following small molecule perturbation
Measurement: gene expression by L1000 assay

Increased expression (109):
- 1060P11.3
- ARHGEF2 (Rho/Rac guanine nucleotide exchange factor 2)
- ASNS (asparagine synthetase (glutamine-hydrolyzing))
- ATF3 (activating transcription factor 3)
- ATF4 (activating transcription factor 4)
- AZU1 (azurocidin 1)
- BACE2 (beta-secretase 2)
- BTG1 (BTG anti-proliferation factor 1)
- C5AR1 (complement C5a receptor 1)
- CCR1 (C-C motif chemokine receptor 1)
- CD4 (CD4 molecule)
- CDKN1A (cyclin dependent kinase inhibitor 1A)
- CEBPG (CCAAT enhancer binding protein gamma)
- CFD (complement factor D)
- CFP (complement factor properdin)
- CLC (Charcot-Leyden crystal galectin)
- CRISPLD2 (cysteine rich secretory protein LCCL domain containing 2)
- CSTA (cystatin A)
- CXCL2 (C-X-C motif chemokine ligand 2)
- CXCL3 (C-X-C motif chemokine ligand 3)
- CXCL8 (C-X-C motif chemokine ligand 8)
- DCN (decorin)
- DDAH1 (dimethylarginine dimethylaminohydrolase 1)
- DDIT3 (DNA damage inducible transcript 3)
- DDIT4 (DNA damage inducible transcript 4)
- DSP (desmoplakin)
- DUSP1 (dual specificity phosphatase 1)
- EHD1 (EH domain containing 1)
- ELF1 (E74 like ETS transcription factor 1)
- FOXJ3 (forkhead box J3)
- FOXO1 (forkhead box O1)
- FYB1 (FYN binding protein 1)
- G0S2 (G0/G1 switch 2)
- GABARAPL1 (GABA type A receptor associated protein like 1)
- GARS1 (glycyl-tRNA synthetase 1)
- GATA6 (GATA binding protein 6)
- GEM (GTP binding protein overexpressed in skeletal muscle)
- GNAS (GNAS complex locus)
- GSTA1 (glutathione S-transferase alpha 1)
- H1-0 (H1.0 linker histone)
- H1-2 (H1.2 linker histone, cluster member)
- H2BC12 (H2B clustered histone 12)
- HERC6 (HECT and RLD domain containing E3 ubiquitin protein ligase family member 6)
- HMOX1 (heme oxygenase 1)
- HSPA6 (heat shock protein family A (Hsp70) member 6)
- ID1 (inhibitor of DNA binding 1)
- ID2 (inhibitor of DNA binding 2)
- ID4 (inhibitor of DNA binding 4)
- IFI27 (interferon alpha inducible protein 27)
- IFI44 (interferon induced protein 44)
- IFI44L (interferon induced protein 44 like)
- IFI6 (interferon alpha inducible protein 6)
- IFIT1 (interferon induced protein with tetratricopeptide repeats 1)
- IFIT2 (interferon induced protein with tetratricopeptide repeats 2)
- IGL (immunoglobulin lambda locus)
- IKZF1 (IKAROS family zinc finger 1)
- IL6 (interleukin 6)
- INHBA (inhibin subunit beta A)
- INSIG1 (insulin induced gene 1)
- IRF9 (interferon regulatory factor 9)
- IRS2 (insulin receptor substrate 2)
- ISG15 (ISG15 ubiquitin like modifier)
- KCNK1 (potassium two pore domain channel subfamily K member 1)
- KRT14 (keratin 14)
- KRT15 (keratin 15)
- LCN2 (lipocalin 2)
- LIF (LIF interleukin 6 family cytokine)
- LTF (lactotransferrin)
- MMP1 (matrix metallopeptidase 1)
- MMP7 (matrix metallopeptidase 7)
- MNDA (myeloid cell nuclear differentiation antigen)
- MX1 (MX dynamin like GTPase 1)
- NCF2 (neutrophil cytosolic factor 2)
- NEAT1 (nuclear paraspeckle assembly transcript 1)
- NUPR1 (nuclear protein 1, transcriptional regulator)
- OAS1 (2'-5'-oligoadenylate synthetase 1)
- OLFM4 (olfactomedin 4)
- P2RY13 (purinergic receptor P2Y13)
- PAX8 (paired box 8)
- PER1 (period circadian regulator 1)
- PLPP3 (phospholipid phosphatase 3)
- PPP1R15A (protein phosphatase 1 regulatory subunit 15A)
- PTX3 (pentraxin 3)
- RCBTB2 (RCC1 and BTB domain containing protein 2)
- RELB (RELB proto-oncogene, NF-kB subunit)
- RNASE2 (ribonuclease A family member 2)
- RRAGD (Ras related GTP binding D)
- S100P (S100 calcium binding protein P)
- SERPINA1 (serpin family A member 1)
- SFN (stratifin)
- SLC3A2 (solute carrier family 3 member 2)
- SLC7A11 (solute carrier family 7 member 11)
- SORL1 (sortilin related receptor 1)
- SOX9 (SRY-box transcription factor 9)
- SQSTM1 (sequestosome 1)
- TCN1 (transcobalamin 1)
- TIMP1 (TIMP metallopeptidase inhibitor 1)
- TLR2 (toll like receptor 2)
- TLR4 (toll like receptor 4)
- TPD52L1 (TPD52 like 1)
- TREM1 (triggering receptor expressed on myeloid cells 1)
- TSPAN8 (tetraspanin 8)
- TSPYL5 (TSPY like 5)
- UGDH (UDP-glucose 6-dehydrogenase)
- USP18 (ubiquitin specific peptidase 18)
- VNN1 (vanin 1)
- XAF1 (XIAP associated factor 1)
- XBP1 (X-box binding protein 1)
- ZNF586 (zinc finger protein 586)

Decreased expression (46):
- A2M (alpha-2-macroglobulin)
- ABCC4 (ATP binding cassette subfamily C member 4 (PEL blood group))
- B3GNT1
- BAMBI (BMP and activin membrane bound inhibitor)
- BEX1 (brain expressed X-linked 1)
- CALR (calreticulin)
- CAST (calpastatin)
- CCNE2 (cyclin E2)
- CD59 (CD59 molecule (CD59 blood group))
- CRABP2 (cellular retinoic acid binding protein 2)
- CRIM1 (cysteine rich transmembrane BMP regulator 1)
- CRIP2 (cysteine rich protein 2)
- CTSV (cathepsin V)
- CXCL14 (C-X-C motif chemokine ligand 14)
- CYB5A (cytochrome b5 type A)
- ECI2 (enoyl-CoA delta isomerase 2)
- ENDOD1 (endonuclease domain containing 1)
- FABP5 (fatty acid binding protein 5)
- FKBP1B (FKBP prolyl isomerase 1B)
- FSTL1 (follistatin like 1)
- HPGD (15-hydroxyprostaglandin dehydrogenase)
- HSPA2 (heat shock protein family A (Hsp70) member 2)
- IARS2 (isoleucyl-tRNA synthetase 2, mitochondrial)
- LGALS1 (galectin 1)
- LOXL2 (lysyl oxidase like 2)
- MCAM (melanoma cell adhesion molecule)
- MLANA (melan-A)
- MYCN (MYCN proto-oncogene, bHLH transcription factor)
- NES (nestin)
- NR2F6 (nuclear receptor subfamily 2 group F member 6)
- PDHX (pyruvate dehydrogenase complex component X)
- PECAM1 (platelet and endothelial cell adhesion molecule 1)
- PLK1 (polo like kinase 1)
- PON2 (paraoxonase 2)
- PRKAR2B (protein kinase cAMP-dependent type II regulatory subunit beta)
- PRKD3 (protein kinase D3)
- PSMD10 (proteasome 26S subunit, non-ATPase 10)
- SLC39A6 (solute carrier family 39 member 6)
- SPINK2 (serine peptidase inhibitor Kazal type 2)
- SPON2 (spondin 2)
- SPRY1 (sprouty RTK signaling antagonist 1)
- TFAP2A (transcription factor AP-2 alpha)
- TGFBI (transforming growth factor beta induced)
- TMEM14A (transmembrane protein 14A)
- UBR7 (ubiquitin protein ligase E3 component n-recognin 7)
- ZIC1 (Zic family zinc finger 1)

Gene set: BRD-A19633847_PERHEXILINE MALEATE_EFO27_6.0_h_10.0_um
